Organism: Homo sapiens
Source: Harmonizome dataset LINCS L1000 CMAP Chemical Perturbation Consensus Signatures
Set type: small molecule perturbation
Association: gene-small molecule associations by differential expression of gene following small molecule perturbation
Measurement: gene expression by L1000 assay

Increased expression (183):
EPCAM, MSRA, STC2, XBP1, PKP4, SLIT2, PRKCQ, FOSL1, PHC2, DUSP6, RFX3, HOMER1, TRIM44, KDSR, STK32B, ADGRA3, UBB, ECHDC3, DUSP5, RGL1, MLPH, C11orf24, APOH, IER5, UGT8,
TPBG, VEGFD, ARHGEF2, MYOZ1, PPID, TIMP3, SETBP1, PCK2, KCNMB3, HMBOX1, CHRDL1, SPRY1, AGAP1, DENND2D, ITGA4, HSPA1A, KERA, YWHAB, TMEM33, TXNRD1, P2RY13, DPT, RAB1B, PPP2CB, SCNN1A,
RNF4, ST18, FGF9, MMP8, CHMP2A, CACNA1A, CSN2, MAEA, NPHS2, TRIM32, UTP11, AGTPBP1, CLN8, IL5RA, DDX21, CYP4A11, FGG, ZNF154, LRP8, KCNJ2, STX18, ANKRD40, PPIF, P4HA2, GLRX2,
FGL1, KLF2, SRPRA, AREG, SPCS3, RNF125, SSX1, EHD1, DSP, FTH1, RAB7A, DCP1A, DAAM2, ARMCX3, LARP6, SHANK2, DYNC1I1, CSF2, MANF, SUPT7L, PSME3IP1, MAGEC1, TFPI, CTSK, CISD1,
NPY5R, LAMC2, TMEM258, C4BPA, NCBP3, AGR2, PPP2R2A, STX6, C5, TOMM34, RHOQ, WDR45, REN, PPM1B, ZBTB16, SPATA2, CDC42EP2, PDGFRA, FGA, GNAI1, TCEAL4, SLC20A1, HABP2, TMEM243, TMEM97,
EGF, ICAM1, HK1, SSH1, GIMAP5, CA8, BTN2A1, SOCS6, ENTPD4, PTGIS, AHSG, FBXO7, TOB2, CYP2C9, CRELD2, VEGFA, ANO1, RIPK2, RBPJ, ACKR1, MECP2, CRIM1, ADAM9, ACVR1, KLF7,
MUC1, NOP14, AREL1, NINJ2, ADD3, GNG11, RAB36, CHMP3, AUTS2, SLC2A6, MYLIP, DKK1, OGFOD1, ARMCX2, RAB5B, RMC1, BHMT2, JARID2, LAPTM4B, EHD3, HPGD, CDH1, EIPR1, ZNF135, AMPD1,
JCHAIN, RAB6A, TTC17, SMURF1, KIF3B, ALDH8A1, NUP93, OLFML3

Decreased expression (339):
DLST, ARMC7, CEBPA, TMED9, HTR1D, PIP5K1A, PIGB, ATOH1, SYMPK, PHF7, TRAF4, RNF121, TRMU, PFDN6, MICALL2, LMNB1, LIG1, VAMP5, TSPAN32, BMP7, FDXR, ANGPTL4, TAF15, BAX, HNRNPUL2,
EYA4, TTLL3, XPO1, ZNF428, TYROBP, CNTRL, PIN1P1, CTSD, GPC1, KIFC1, UCN, BCL7C, HNRNPA0, ST3GAL4, ETV2, NCAPH2, WDR62, RPS9, DHX58, HNF1A, TUBGCP5, ZBTB32, SSTR5, PCDHA10, P2RX2,
WNT4, TXNRD2, ISOC2, TXN2, MRM1, MAPK11, LIMK1, MBD3, PNMA3, ILK, KLK15, WNT7A, GSTZ1, CSF1R, SEC14L4, POM121L2, AP4M1, CDCA3, TDP1, TOMM40, KCNK13, UQCRC1, NRBP1, SHARPIN, STARD3,
PTCRA, BAK1, USP18, MUC3A, DTX2, BBS4, HNRNPC, GIPR, POLD1, ADTRP, VAPB, ANGPT2, QTRT1, FBXO24, MYCNOS, ADRA1B, POU3F2, DAG1, SLC9A3, ASTN2, DNAJC7, PSMD3, RAC3, GTF2H4, CCNF,
P2RX3, ZBTB7C, CENPA, PRRC2A, SNX17, IPO8, CYP11A1, CARD14, UNC119B, PAK4, CYP3A5, RHBG, TRPM8, EFNA2, FAM120C, PLD2, H1-3, KLHL4, VRTN, MRPL23, ZMAT5, SOX1, RGR, APOE, ATXN7L3B,
EFNA3, GOLGA2P5, NCAPH, PRKCA, FAM53B, CLPTM1, AKT2, SLF2, EPHB4, SDHA, TEF, ADISSP, NUCKS1, TLX2, ADRA2B, DOK3, SLC16A3, H2AC14, ALLC, MRPL12, GPX1, MYBPC3, PMP2, POLG, ZNF205,
PLA2G5, KCNQ3, EMC9, B4GAT1, CADM4, NMUR1, ANKRD53, GUCA2B, GJA8, CYP4F12, RTEL1, COL4A2, SHCBP1, BICDL1, PYY, SLC18A3, TMED1, KIF15, NCKAP1L, DDX39A, KLHDC8A, GATA4, IFRD2, TBX10, FBXL15,
AMHR2, ATF6B, LYL1, LYST, PLXNB3, HAUS7, EPN1, LINC00623, IRF5, ACSBG1, MMP14, TGM5, SNRPF, RPL36, FOXL1, RPUSD2, ZFP36L1, CSF2RA, GFI1, HRAS, DGKQ, PML, OAZ2, INSL6, SIX5,
AP2M1, CDT1, RHBDD3, PRDM8, PPP1R2C, PDCD1, U2AF1, LBX1, GRIA1, TH, PLEKHA4, ARFRP1, CYB561D2, HDHD3, NR2E1, RPS6KA1, MAB21L2, DNAJC4, SFMBT1, OGFR, ABCB8, GJA3, NDST1, FNTB, PMVK,
RPS6KB2, SLC7A4, PIDD1, MRPS12, TASOR, ITPR2, FOXB1, SPI1, XAF1, PAX3, CCT8L2, ADGRB1, ZNF771, B4GALT7, ZFP37, CYP21A2, ZSCAN31, MZT2A, MAFK, DDX51, SLC25A23, SNAPC2, EFNA4, LRFN3, IFITM3,
CDKN2C, CKAP2, GGPS1, MRAS, IHH, PITX3, CD1B, IGFLR1, RRM1, SLC25A6, BST2, NSMF, PEX16, PRDM12, GPR68, NRG2, IFI44, PRMT2, CCHCR1, KCNQ4, SDK2, RHOC, SLC39A1, TCEAL2, CC2D1A,
CRYBA2, PDIA3, PDE6A, NKX2-5, XRCC3, CENPE, CD1E, MYBL2, LAMTOR2, SPEF1, NKX6-1, CINP, SLC6A8, TP53AIP1, CCDC70, ZNRF4, CCL27, APH1A, PCDH1, LFNG, SIVA1, PGLS, FANCC, PSMB8, E2F4,
ABCD1, MAPK8IP1, NPAS1, ANXA6, TP73, CDC42EP4, SFRP5, MLN, TM7SF3, ALAD, SLC22A14, GNB2, ABHD8, RHOT1, RCC1, FKBP8, FUT7, FZR1, USP5, TUBBP5, GSTM1, TACR3, LTB4R, BTNL3, NUSAP1,
PCDHGB6, PRDM9, SULT1B1, KCNH4, VSTM4, ECE1, NOL12, BAD, VWA1, GPX4, EFNB1, PLPPR3, SIGLEC8, ARVCF

Gene list: BRD-K23793049
